Organism: Homo sapiens
Source: Enrichr library LINCS L1000 Chem Pert
Set type: genes differentially expressed after treatment with a drug or compound
Resource: https://clue.io/

Up-regulated or higher (46):
- AAGAB (alpha and gamma adaptin binding protein)
- ADAMTS8 (ADAM metallopeptidase with thrombospondin type 1 motif 8)
- ADD3 (adducin 3)
- AP3S2 (adaptor related protein complex 3 subunit sigma 2)
- ARHGAP26 (Rho GTPase activating protein 26)
- ATP6V0E1 (ATPase H+ transporting V0 subunit e1)
- BAHD1 (bromo adjacent homology domain containing 1)
- C1QA (complement C1q A chain)
- C1QB (complement C1q B chain)
- CCL22 (C-C motif chemokine ligand 22)
- CD8B (CD8 subunit beta)
- CLCNKB (chloride voltage-gated channel Kb)
- CLOCK (clock circadian regulator)
- COL4A1 (collagen type IV alpha 1 chain)
- CUL9 (cullin 9)
- DDB1 (damage specific DNA binding protein 1)
- DHRS12 (dehydrogenase/reductase 12)
- ENPP4 (ectonucleotide pyrophosphatase/phosphodiesterase 4)
- ESR1 (estrogen receptor 1)
- FBLN2 (fibulin 2)
- FOXN3 (forkhead box N3)
- FPGS (folylpolyglutamate synthase)
- GLRX (glutaredoxin)
- INE1 (inactivation escape 1)
- ITGBL1 (integrin subunit beta like 1)
- KAT7 (lysine acetyltransferase 7)
- KHDRBS3 (KH RNA binding domain containing, signal transduction associated 3)
- LIMCH1 (LIM and calponin homology domains 1)
- MVB12B (multivesicular body subunit 12B)
- NFIB (nuclear factor I B)
- NPAS1 (neuronal PAS domain protein 1)
- NRG1 (neuregulin 1)
- PMAIP1 (phorbol-12-myristate-13-acetate-induced protein 1)
- PRY (PTPN13 like Y-linked)
- PSMA7 (proteasome 20S subunit alpha 7)
- PSME1 (proteasome activator subunit 1)
- PTBP2 (polypyrimidine tract binding protein 2)
- PTPN6 (protein tyrosine phosphatase non-receptor type 6)
- RASA1 (RAS p21 protein activator 1)
- SERPINA6 (serpin family A member 6)
- SLC35A1 (solute carrier family 35 member A1)
- STUM (stum, mechanosensory transduction mediator homolog)
- TCP10L (t-complex 10 like)
- TGFBR2 (transforming growth factor beta receptor 2)
- XYLB (xylulokinase)
- ZNF862 (zinc finger protein 862)

Down-regulated or lower (60):
EXTL1, ZNF79, PLXNA1, ALDH7A1, ZNHIT3, CACYBP, ATP2B2, ALOX5AP, MTCL1, ZNHIT2, RASGRP2, CASP1, HMGCR, ZZEF1, C6orf47, SGCB, ZNF839, ZNF787, EHD2, ZNF329, CD33, ETF1, ARHGEF18, ZRSR2, WASHC4,
MRPS16, CORO1A, COPS8, ZP2, EXT1, BLOC1S1, ACYP2, RPL18, POLR1HASP, LDAH, ZNF783, DIAPH2-AS1, ITGB3BP, ZSCAN12, BZW1, ZNF93, PVALB, C2, ZNHIT6, CMPK1, CPNE3, HESX1, CFLAR, ZWILCH, ZYX,
ZPBP, CR2, DNM1L, PLK1, KCNMA1, CSF2RA, PIN1, PVR, AGPAT1, BIRC3

Gene set: CPC016 SKB 24H-ici 192,605-10.0
